# thioperamide-3392

Organism: Homo sapiens
Source: Harmonizome dataset CMAP Signatures of Differentially Expressed Genes for Small Molecules
Set type: small molecule perturbation
Association: gene-small molecule associations by differential expression of gene following small molecule perturbation
Measurement: gene expression by microarray

Increased expression (98):
- PLA2G6 (phospholipase A2 group VI)
- AMPD3 (adenosine monophosphate deaminase 3)
- COL13A1 (collagen type XIII alpha 1 chain)
- SH3GL3 (SH3 domain containing GRB2 like 3, endophilin A3)
- HSD3B1 (hydroxy-delta-5-steroid dehydrogenase, 3 beta- and steroid delta-isomerase 1)
- NTRK2 (neurotrophic receptor tyrosine kinase 2)
- FUT3 (fucosyltransferase 3 (Lewis blood group))
- ACSBG1 (acyl-CoA synthetase bubblegum family member 1)
- KAZN (kazrin, periplakin interacting protein)
- TREM2 (triggering receptor expressed on myeloid cells 2)
- ACSL5 (acyl-CoA synthetase long chain family member 5)
- KLHL35 (kelch like family member 35)
- MAFF (MAF bZIP transcription factor F)
- SH2D3A (SH2 domain containing 3A)
- CEP162 (centrosomal protein 162)
- ATF3 (activating transcription factor 3)
- POFUT1 (protein O-fucosyltransferase 1)
- TRPM2 (transient receptor potential cation channel subfamily M member 2)
- ADCY2 (adenylate cyclase 2)
- KCNAB1 (potassium voltage-gated channel subfamily A regulatory beta subunit 1)
- ETV2 (ETS variant transcription factor 2)
- LEFTY1 (left-right determination factor 1)
- HEY2 (hes related family bHLH transcription factor with YRPW motif 2)
- PDE4DIP (phosphodiesterase 4D interacting protein)
- CHRNB1 (cholinergic receptor nicotinic beta 1 subunit)
- TXNIP (thioredoxin interacting protein)
- JPH3 (junctophilin 3)
- CSF2RB (colony stimulating factor 2 receptor subunit beta)
- CRTC1 (CREB regulated transcription coactivator 1)
- YY2 (YY2 transcription factor)
- STS (steroid sulfatase)
- OSBPL2 (oxysterol binding protein like 2)
- SNCA (synuclein alpha)
- PAPPA2 (pappalysin 2)
- AP5Z1 (adaptor related protein complex 5 subunit zeta 1)
- COX6A2 (cytochrome c oxidase subunit 6A2)
- RUNX1T1 (RUNX1 partner transcriptional co-repressor 1)
- RAB40C (RAB40C, member RAS oncogene family)
- TMCC2 (transmembrane and coiled-coil domain family 2)
- LCOR (ligand dependent nuclear receptor corepressor)
- CCDC40 (coiled-coil domain 40 molecular ruler complex subunit)
- SZT2 (SZT2 subunit of KICSTOR complex)
- MARK4 (microtubule affinity regulating kinase 4)
- HCN2 (hyperpolarization activated cyclic nucleotide gated potassium and sodium channel 2)
- DOCK3 (dedicator of cytokinesis 3)
- TPP1 (tripeptidyl peptidase 1)
- HFE (homeostatic iron regulator)
- SSTR4 (somatostatin receptor 4)
- TLE3 (TLE family member 3, transcriptional corepressor)
- APOBEC1 (apolipoprotein B mRNA editing enzyme catalytic subunit 1)
- CNOT9 (CCR4-NOT transcription complex subunit 9)
- MUC5B (mucin 5B, oligomeric mucus/gel-forming)
- PHLDA1 (pleckstrin homology like domain family A member 1)
- SYN2 (synapsin II)
- ATP10B (ATPase phospholipid transporting 10B (putative))
- ADAM22 (ADAM metallopeptidase domain 22)
- CEACAM5 (CEA cell adhesion molecule 5)
- ACTN1 (actinin alpha 1)
- NR4A1 (nuclear receptor subfamily 4 group A member 1)
- RPS4Y1 (ribosomal protein S4 Y-linked 1)
- TRPC4 (transient receptor potential cation channel subfamily C member 4)
- N4BP2L1 (NEDD4 binding protein 2 like 1)
- BCL6 (BCL6 transcription repressor)
- SFPQ (splicing factor proline and glutamine rich)
- ZNF76 (zinc finger protein 76)
- ERAP1 (endoplasmic reticulum aminopeptidase 1)
- WNT10B (Wnt family member 10B)
- FRMD1 (FERM domain containing 1)
- GRM4 (glutamate metabotropic receptor 4)
- A4GALT (alpha 1,4-galactosyltransferase (P1PK blood group))
- ITPR1 (inositol 1,4,5-trisphosphate receptor type 1)
- SALL1 (spalt like transcription factor 1)
- CERS4 (ceramide synthase 4)
- TGM2 (transglutaminase 2)
- PRMT2 (protein arginine methyltransferase 2)
- FAM168A (family with sequence similarity 168 member A)
- BCL2L10 (BCL2 like 10)
- TTC33 (tetratricopeptide repeat domain 33)
- SKIL (SKI like proto-oncogene)
- UCP1 (uncoupling protein 1)
- GREB1L (GREB1 like retinoic acid receptor coactivator)
- LENEP (lens epithelial protein)
- FOSL2 (FOS like 2, AP-1 transcription factor subunit)
- PRKD3 (protein kinase D3)
- ITGA2B (integrin subunit alpha 2b)
- FGA (fibrinogen alpha chain)
- EGR1 (early growth response 1)
- ERCC2 (ERCC excision repair 2, TFIIH core complex helicase subunit)
- BAZ2A (bromodomain adjacent to zinc finger domain 2A)
- CAMK2G (calcium/calmodulin dependent protein kinase II gamma)
- TTC39A (tetratricopeptide repeat domain 39A)
- SPOCK1 (SPARC (osteonectin), cwcv and kazal like domains proteoglycan 1)
- LRRFIP1 (LRR binding FLII interacting protein 1)
- NF2 (NF2, moesin-ezrin-radixin like (MERLIN) tumor suppressor)
- ARVCF (ARVCF delta catenin family member)
- DST (dystonin)
- UBA7 (ubiquitin like modifier activating enzyme 7)
- SETD1B (SET domain containing 1B, histone lysine methyltransferase)

Decreased expression (98):
- CCNO (cyclin O)
- ARHGEF28 (Rho guanine nucleotide exchange factor 28)
- PICK1 (protein interacting with PRKCA 1)
- LYRM9 (LYR motif containing 9)
- SEMA4D (semaphorin 4D)
- ZNF137P (zinc finger protein 137, pseudogene)
- GPR143 (G protein-coupled receptor 143)
- FARP2 (FERM, ARH/RhoGEF and pleckstrin domain protein 2)
- SPEG (striated muscle enriched protein kinase)
- SAYSD1 (SAYSVFN motif domain containing 1)
- MAPK8IP1 (mitogen-activated protein kinase 8 interacting protein 1)
- MATK (megakaryocyte-associated tyrosine kinase)
- THSD4 (thrombospondin type 1 domain containing 4)
- RND1 (Rho family GTPase 1)
- GAST (gastrin)
- TUBBP5 (tubulin beta pseudogene 5)
- HLA-DMB (major histocompatibility complex, class II, DM beta)
- TESMIN (testis expressed metallothionein like protein)
- BFSP1 (beaded filament structural protein 1)
- DRC9 (dynein regulatory complex subunit 9)
- ZNF557 (zinc finger protein 557)
- CCDC134 (coiled-coil domain containing 134)
- H4C1 (H4 clustered histone 1)
- MOCS3 (molybdenum cofactor synthesis 3)
- CD34 (CD34 molecule)
- PDIA3 (protein disulfide isomerase family A member 3)
- NACA2 (nascent polypeptide associated complex subunit alpha 2)
- CDKN2D (cyclin dependent kinase inhibitor 2D)
- CDK6 (cyclin dependent kinase 6)
- HMOX1 (heme oxygenase 1)
- INHA (inhibin subunit alpha)
- HSD17B11 (hydroxysteroid 17-beta dehydrogenase 11)
- HLCS (holocarboxylase synthetase)
- MFAP2 (microfibril associated protein 2)
- PDE6B (phosphodiesterase 6B)
- LOC390998
- LRRC15 (leucine rich repeat containing 15)
- SCN10A (sodium voltage-gated channel alpha subunit 10)
- DNMT3A (DNA methyltransferase 3 alpha)
- HS3ST3A1 (heparan sulfate-glucosamine 3-sulfotransferase 3A1)
- SERGEF (secretion regulating guanine nucleotide exchange factor)
- ZKSCAN3 (zinc finger with KRAB and SCAN domains 3)
- ETAA1 (ETAA1 activator of ATR kinase)
- CD83 (CD83 molecule)
- BLNK (B cell linker)
- GPATCH2L (G-patch domain containing 2 like)
- CTRL (chymotrypsin like)
- COQ8B (coenzyme Q8B)
- NLRX1 (NLR family member X1)
- TNFSF18 (TNF superfamily member 18)
- SDS (serine dehydratase)
- FGF23 (fibroblast growth factor 23)
- ACTL8 (actin like 8)
- PSCA (prostate stem cell antigen)
- AFDN-DT (AFDN divergent transcript)
- LINC01587 (long independently transcribed non-coding RNA 1587)
- ITGA5 (integrin subunit alpha 5)
- ETV6 (ETS variant transcription factor 6)
- ATP6V1B1 (ATPase H+ transporting V1 subunit B1)
- LLPH (LLP homolog, long-term synaptic facilitation factor)
- MAGEB2 (MAGE family member B2)
- TM4SF4 (transmembrane 4 L six family member 4)
- GMPR (guanosine monophosphate reductase)
- CHRNA2 (cholinergic receptor nicotinic alpha 2 subunit)
- LOC100131532 (uncharacterized LOC100131532)
- C5 (complement C5)
- POM121L2 (POM121 transmembrane nucleoporin like 2)
- SRPX (sushi repeat containing protein X-linked)
- SLC3A1 (solute carrier family 3 member 1)
- SLC12A9 (solute carrier family 12 member 9)
- DNAI4 (dynein axonemal intermediate chain 4)
- VPS50 (VPS50 subunit of EARP/GARPII complex)
- NUDT18 (nudix hydrolase 18)
- FSCN3 (fascin actin-bundling protein 3)
- GUCY1B2 (guanylate cyclase 1 soluble subunit beta 2 (pseudogene))
- GPRIN2 (G protein regulated inducer of neurite outgrowth 2)
- SLC4A8 (solute carrier family 4 member 8)
- CLDN9 (claudin 9)
- CHM (CHM Rab escort protein)
- ARHGEF6 (Rac/Cdc42 guanine nucleotide exchange factor 6)
- CAMK4 (calcium/calmodulin dependent protein kinase IV)
- CLBA1 (clathrin binding box of aftiphilin containing 1)
- TOP3B (DNA topoisomerase III beta)
- DENND5B (DENN domain containing 5B)
- CORO7 (coronin 7)
- OCLM
- GJA8 (gap junction protein alpha 8)
- MEFV (MEFV innate immunity regulator, pyrin)
- CRIP1 (cysteine rich protein 1)
- LAIR2 (leukocyte associated immunoglobulin like receptor 2)
- KRT9 (keratin 9)
- NKX3-2 (NK3 homeobox 2)
- GARRE1 (granule associated Rac and RHOG effector 1)
- TBC1D2 (TBC1 domain family member 2)
- TNS2 (tensin 2)
- MUC3A (mucin 3A, cell surface associated)
- ZNF668 (zinc finger protein 668)
- COPZ2 (coat protein complex I subunit zeta 2)
